# CPC013 VCAP 24H-s-8599-10.0

Organism: Homo sapiens
Source: Enrichr library LINCS L1000 Chem Pert
Set type: genes differentially expressed after treatment with a drug or compound
Resource: https://clue.io/

Up-regulated or higher (146):
ABCA5 ABCC2 ACO2 ACSF2 ACTL7A ADAMTS8 ADCY2 ADD3 ADGRV1 ADH5 AGXT AKT1 AMACR ANKRD12 ANKRD49 ANP32A AP3S2 APEH APMAP APOE ARG2 ARHGAP35 ARID1A ARID5A ASCC1
ASF1A ASRGL1 ATAD2 ATG9A ATP5MJ BAG4 BBX BCLAF1 BLK C5 CA14 CACNA1I CALM1 CASKIN2 CBLL1 CCDC25 CCHCR1 CCL18 CCL25 CD164 CD81 CDC14B CDH6 CDHR1 CDKN2D
CHRNA4 CHRNA9 CLEC11A CLN3 COL8A2 COX7A2 COX7B CPA4 CRTC3 CRY2 CTF1 CYP2W1 DCAF10 DDB1 DNAL4 DPM3 DRD2 DYNC2LI1 EBNA1BP2 EDA2R EFNA5 ENPP1 EP300 EPN2 ERC2
ERC2-IT1 ERLIN1 F7 FBXL12 FOXRED2 GAA GAR1 GREM2 GRID2 GUSBP11 H3C11 HLA-DRA HOXB8 HRC HSD17B11 ISG20 ITSN1 ITSN2 JUN KLF15 LINC03124 MAIP1 MMP1 MNAT1 MPC1
MVB12B MYDGF NNT NOP14-AS1 NOSIP NQO2 PIGB PLXDC1 PLXNA1 PODXL PPARG PPP1R3A PRX PTK2B PUM2 RAB15 RBM15B RFPL2 RGS5 RIMS2 RNASEH2A RPL18 RPL31 RRP8 SHB
SIKE1 SKIC2 SLC22A1 SLC30A10 SLC38A6 SLC3A2 SNCA SOD2 SOX11 SPAG7 SPINK2 SPPL2B SRC SSTR3 STK10 STX1A STXBP2 TMEM230 TPI1 UTP25 WASHC3

Down-regulated or lower (61):
- ADAR (adenosine deaminase RNA specific)
- ADGRA2 (adhesion G protein-coupled receptor A2)
- AHCYL2 (adenosylhomocysteinase like 2)
- ALDH9A1 (aldehyde dehydrogenase 9 family member A1)
- ALDOA (aldolase, fructose-bisphosphate A)
- APOE (apolipoprotein E)
- ARAP3 (ArfGAP with RhoGAP domain, ankyrin repeat and PH domain 3)
- ARL1 (ARF like GTPase 1)
- ARMH3 (armadillo like helical domain containing 3)
- ATP8B4 (ATPase phospholipid transporting 8B4 (putative))
- ATXN1 (ataxin 1)
- BATF (basic leucine zipper ATF-like transcription factor)
- BCL6 (BCL6 transcription repressor)
- BSPRY (B-box and SPRY domain containing)
- C1orf116 (chromosome 1 open reading frame 116)
- CBFA2T2 (CBFA2/RUNX1 partner transcriptional co-repressor 2)
- CCND2 (cyclin D2)
- CCND3 (cyclin D3)
- CDK2 (cyclin dependent kinase 2)
- CHMP6 (charged multivesicular body protein 6)
- CHN2 (chimerin 2)
- CIZ1 (CDKN1A interacting zinc finger protein 1)
- CLEC16A (C-type lectin domain containing 16A)
- CLEC1B (C-type lectin domain family 1 member B)
- CLTA (clathrin light chain A)
- CNOT4 (CCR4-NOT transcription complex subunit 4)
- CYP2C9 (cytochrome P450 family 2 subfamily C member 9)
- DNAH3 (dynein axonemal heavy chain 3)
- DNAJC9 (DnaJ heat shock protein family (Hsp40) member C9)
- DSG2 (desmoglein 2)
- EED (embryonic ectoderm development)
- EP400 (E1A binding protein p400)
- FHL2 (four and a half LIM domains 2)
- FOXD3 (forkhead box D3)
- GPX7 (glutathione peroxidase 7)
- GUCY1A2 (guanylate cyclase 1 soluble subunit alpha 2)
- HIC2 (HIC ZBTB transcriptional repressor 2)
- HMBS (hydroxymethylbilane synthase)
- HNRNPA3 (heterogeneous nuclear ribonucleoprotein A3)
- IMPG1 (interphotoreceptor matrix proteoglycan 1)
- INKA2 (inka box actin regulator 2)
- IPPK (inositol-pentakisphosphate 2-kinase)
- ITPR1 (inositol 1,4,5-trisphosphate receptor type 1)
- JUN (Jun proto-oncogene, AP-1 transcription factor subunit)
- KIFBP (kinesin family binding protein)
- KLHL27 (kelch like family member 27)
- LAGE3 (L antigen family member 3)
- LDAH (lipid droplet associated hydrolase)
- MYL9 (myosin light chain 9)
- NAXD (NAD(P)HX dehydratase)
- NR2E3 (nuclear receptor subfamily 2 group E member 3)
- NRIP3 (nuclear receptor interacting protein 3)
- ODR4 (odr-4 GPCR localization factor homolog)
- OXCT1 (3-oxoacid CoA-transferase 1)
- P4HA2 (prolyl 4-hydroxylase subunit alpha 2)
- PAFAH1B3 (platelet activating factor acetylhydrolase 1b catalytic subunit 3)
- PLA2G2E (phospholipase A2 group IIE)
- PVR (PVR cell adhesion molecule)
- TENT4A (terminal nucleotidyltransferase 4A)
- TG (thyroglobulin)
- ZNF10 (zinc finger protein 10)
